Organism: Homo sapiens
Source: Enrichr library LINCS L1000 Chem Pert
Set type: genes differentially expressed after treatment with a drug or compound
Resource: https://clue.io/

Up-regulated or higher (18):
- CAPNS1 (calpain small subunit 1)
- BABAM2 (BRISC and BRCA1 A complex member 2)
- DICER1 (dicer 1, ribonuclease III)
- DHDDS (dehydrodolichyl diphosphate synthase subunit)
- CDKN2A (cyclin dependent kinase inhibitor 2A)
- GPAA1 (glycosylphosphatidylinositol anchor attachment 1)
- ATXN7L1 (ataxin 7 like 1)
- ABHD2 (abhydrolase domain containing 2, acylglycerol lipase)
- C10orf95 (chromosome 10 open reading frame 95)
- ASGR1 (asialoglycoprotein receptor 1)
- AGRN (agrin)
- ARTN (artemin)
- APEH (acylaminoacyl-peptide hydrolase)
- CAPRIN1 (cell cycle associated protein 1)
- BCL7A (BAF chromatin remodeling complex subunit BCL7A)
- APBB2 (amyloid beta precursor protein binding family B member 2)
- BCAT1 (branched chain amino acid transaminase 1)
- GSTZ1 (glutathione S-transferase zeta 1)

Down-regulated or lower (11):
ACAA2, ADRA2A, COPS7B, DLEC1, EYA2, GRM4, INHBE, INPP5D, PRDM5, PTPN22, SLC25A46

Set: CPC019 VCAP 24H-BRD-K57309821-10.0
